Organism: Homo sapiens
Source: Harmonizome dataset Tahoe Therapeutics Tahoe 100M Perturbation Atlas
Set type: drug perturbation
Association: gene-drug perturbation associations by differential expression of gene following drug perturbation
Measurement: gene expression by RNA-seq

Increased expression (100):
FMN1, IMMP2L, LSAMP, FRMD4A, FHIT, CHST11, BACE2, NLGN1, LRMDA, FLNA, IGF1R, ACTG1, EXOC4, MACROD2, SRRM2, SREBF2, WWTR1, CNIH3, ICAM1, PLEC, ZBTB20, NRG3, DIP2C, AGAP1, HSPA8,
ZMIZ1, FMNL2, SMYD3, EIF1, LOC112694756, SQSTM1, HDAC9, RNF213, SMAD3, ARHGEF11, NAV2, ST3GAL6, LPP, KAZN, MSI2, AKT3, LINGO2, ANKRD11, CADM1, CTTN, INPP5F, ST13, FBXL17, TPM3, TRIO,
PTPRM, GRIK5, BCAS3, ARHGAP26, GALNT2, HDAC4, SPTBN1, SLC39A11, EEF1A1, SFTPA2, OSBPL10, RAD51B, PPFIBP1, OGA, ROBO1, ARB2A, PMEL, SEPTIN9, SUMF1, YEATS2, ARID1B, CEP250, ABTB2, ARL15, LDLRAD3,
PGK1, MYH9, LEF1, CTNNA1, NBEA, UBR4, ANKS1A, FNIP1, FOXP1, TBC1D5, C10orf90, TSPAN14, EIF4H, TUSC3, CLIP4, CD109, RBM33, FAM219A, RBM6, AUTS2, PRKD1, KCNIP4, RERE, STK10, NPM1

Decreased expression (100):
- VIM (vimentin)
- FN1 (fibronectin 1)
- GAPDH (glyceraldehyde-3-phosphate dehydrogenase)
- SERPINE2 (serpin family E member 2)
- HSP90AB1 (heat shock protein 90 alpha family class B member 1)
- HSP90AA1 (heat shock protein 90 alpha family class A member 1)
- CCND1 (cyclin D1)
- MT2A (metallothionein 2A)
- PABPC1 (poly(A) binding protein cytoplasmic 1)
- LDHA (lactate dehydrogenase A)
- PHLDA1 (pleckstrin homology like domain family A member 1)
- AKAP12 (A-kinase anchoring protein 12)
- NDRG1 (N-myc downstream regulated 1)
- PTMA (prothymosin alpha)
- PKM (pyruvate kinase M1/2)
- VDAC1 (voltage dependent anion channel 1)
- RPLP1 (ribosomal protein lateral stalk subunit P1)
- RBPJ (recombination signal binding protein for immunoglobulin kappa J region)
- FTL (ferritin light chain)
- MAP1LC3B (microtubule associated protein 1 light chain 3 beta)
- ANGPTL4 (angiopoietin like 4)
- ANKRD1 (ankyrin repeat domain 1)
- TMSB10 (thymosin beta 10)
- TAX1BP1 (Tax1 binding protein 1)
- POTEF (POTE ankyrin domain family member F)
- CALM2 (calmodulin 2)
- HSPD1 (heat shock protein family D (Hsp60) member 1)
- KPNB1 (karyopherin subunit beta 1)
- HMGA1 (high mobility group AT-hook 1)
- ARL6IP1 (ARL6 interacting reticulophagy regulator 1)
- TENM1 (teneurin transmembrane protein 1)
- ENO1 (enolase 1)
- CD44 (CD44 molecule (IN blood group))
- B2M (beta-2-microglobulin)
- CXCL8 (C-X-C motif chemokine ligand 8)
- MSN (moesin)
- RPS8 (ribosomal protein S8)
- ANLN (anillin, actin binding protein)
- RPS6 (ribosomal protein S6)
- RPLP0 (ribosomal protein lateral stalk subunit P0)
- SEPTIN7 (septin 7)
- S100A10 (S100 calcium binding protein A10)
- CBX3 (chromobox 3)
- MARCKS (myristoylated alanine rich protein kinase C substrate)
- DDX1 (DEAD-box helicase 1)
- PNRC1 (proline rich nuclear receptor coactivator 1)
- CALM1 (calmodulin 1)
- YWHAB (tyrosine 3-monooxygenase/tryptophan 5-monooxygenase activation protein beta)
- TFPI2 (tissue factor pathway inhibitor 2)
- RPS24 (ribosomal protein S24)
- SERPINE1 (serpin family E member 1)
- NUCKS1 (nuclear casein kinase and cyclin dependent kinase substrate 1)
- MORF4L2 (mortality factor 4 like 2)
- RPL35A (ribosomal protein L35a)
- TM4SF1 (transmembrane 4 L six family member 1)
- IGF2BP2 (insulin like growth factor 2 mRNA binding protein 2)
- TXNRD1 (thioredoxin reductase 1)
- IPO7 (importin 7)
- IFI6 (interferon alpha inducible protein 6)
- RPS13 (ribosomal protein S13)
- RAB7A (RAB7A, member RAS oncogene family)
- RACK1 (receptor for activated C kinase 1)
- ARF4 (ARF GTPase 4)
- WDR45B (WD repeat domain 45B)
- TPM4 (tropomyosin 4)
- PLOD2 (procollagen-lysine,2-oxoglutarate 5-dioxygenase 2)
- TPI1 (triosephosphate isomerase 1)
- TUBA1B (tubulin alpha 1b)
- KLF6 (KLF transcription factor 6)
- RPLP2 (ribosomal protein lateral stalk subunit P2)
- ANXA2 (annexin A2)
- ERO1A (endoplasmic reticulum oxidoreductase 1 alpha)
- CLIC4 (CLIC family member 4)
- LAMP2 (lysosome associated membrane protein 2)
- SLC25A36 (solute carrier family 25 member 36)
- RBM39 (RNA binding motif protein 39)
- RPS21 (ribosomal protein S21)
- H3-3B (H3.3 histone B)
- PAIP2 (poly(A) binding protein interacting protein 2)
- HSPA5 (heat shock protein family A (Hsp70) member 5)
- KDM5B (lysine demethylase 5B)
- SLC38A1 (solute carrier family 38 member 1)
- RPL12 (ribosomal protein L12)
- UBC (ubiquitin C)
- TUBB6 (tubulin beta 6 class V)
- CCT6A (chaperonin containing TCP1 subunit 6A)
- RPS14 (ribosomal protein S14)
- MT1X (metallothionein 1X)
- MYL12B (myosin light chain 12B)
- PTP4A2 (protein tyrosine phosphatase 4A2)
- ABL2 (ABL proto-oncogene 2, non-receptor tyrosine kinase)
- TPX2 (TPX2 microtubule nucleation factor)
- RPL32 (ribosomal protein L32)
- PFN1 (profilin 1)
- LITAF (lipopolysaccharide induced TNF factor)
- RPS3 (ribosomal protein S3)
- ZNF207 (zinc finger protein 207)
- RIOK3 (RIO kinase 3)
- RAN (RAN, member RAS oncogene family)
- SPARC (secreted protein acidic and cysteine rich)

Gene list: Cabozantinib (S-malate)_SK-MEL-2
Cabozantinib (S-malate) perturbation in SK-MEL-2 cell line (Tahoe Therapeutics)
